Organism: Homo sapiens
Source: Enrichr library LINCS L1000 Chem Pert
Set type: genes differentially expressed after treatment with a drug or compound
Resource: https://clue.io/

Up-regulated or higher (22):
CMAS, DNAJB2, DTNA, EXT1, HAVCR1, HUS1, ITCH, KAT8, KCNK5, L1CAM, LHCGR, MLEC, MVB12B, NR3C1, NUDT18, OGT, PRPF18, PTPN21, SIGLEC8, SLC29A1, YRDC, ZNF93

Down-regulated or lower (50):
- ABHD2 (abhydrolase domain containing 2, acylglycerol lipase)
- ABHD5 (abhydrolase domain containing 5, lysophosphatidic acid acyltransferase)
- ADAM20 (ADAM metallopeptidase domain 20)
- ADCY2 (adenylate cyclase 2)
- ADRB3 (adrenoceptor beta 3)
- ADSL (adenylosuccinate lyase)
- ALDH6A1 (aldehyde dehydrogenase 6 family member A1)
- AMT (aminomethyltransferase)
- AMZ2 (archaelysin family metallopeptidase 2)
- APEH (acylaminoacyl-peptide hydrolase)
- APMAP (adipocyte plasma membrane associated protein)
- APOC4 (apolipoprotein C4)
- ARHGAP28 (Rho GTPase activating protein 28)
- ARID1A (AT-rich interaction domain 1A)
- ASGR2 (asialoglycoprotein receptor 2)
- ATP2A3 (ATPase sarcoplasmic/endoplasmic reticulum Ca2+ transporting 3)
- ATXN7L1 (ataxin 7 like 1)
- BUB1 (BUB1 mitotic checkpoint serine/threonine kinase)
- CCL18 (C-C motif chemokine ligand 18)
- CD33 (CD33 molecule)
- CD69 (CD69 molecule)
- CDC14B (cell division cycle 14B)
- CHN1 (chimerin 1)
- CLDN7 (claudin 7)
- CLPP (caseinolytic mitochondrial matrix peptidase proteolytic subunit)
- CNOT8 (CCR4-NOT transcription complex subunit 8)
- CTDSP1 (CTD small phosphatase 1)
- DYNLL1 (dynein light chain LC8-type 1)
- ENPP1 (ectonucleotide pyrophosphatase/phosphodiesterase 1)
- EPS8 (EGFR pathway substrate 8, signaling adaptor)
- EXOC2 (exocyst complex component 2)
- GINS2 (GINS complex subunit 2)
- HERC6 (HECT and RLD domain containing E3 ubiquitin protein ligase family member 6)
- HLA-DRA (major histocompatibility complex, class II, DR alpha)
- IFNA2 (interferon alpha 2)
- IL22RA1 (interleukin 22 receptor subunit alpha 1)
- ITGB3 (integrin subunit beta 3)
- KAT7 (lysine acetyltransferase 7)
- KHDRBS3 (KH RNA binding domain containing, signal transduction associated 3)
- NPBWR2 (neuropeptides B and W receptor 2)
- NR2F6 (nuclear receptor subfamily 2 group F member 6)
- NTRK2 (neurotrophic receptor tyrosine kinase 2)
- PMPCA (peptidase, mitochondrial processing subunit alpha)
- PNLIPRP2 (pancreatic lipase related protein 2 (gene/pseudogene))
- PRY (PTPN13 like Y-linked)
- RARB (retinoic acid receptor beta)
- REX1BD (required for excision 1-B domain containing)
- ST3GAL6 (ST3 beta-galactoside alpha-2,3-sialyltransferase 6)
- TMEM230 (transmembrane protein 230)
- UBE3B (ubiquitin protein ligase E3B)

Gene set: CPC015 ASC 24H-erythrosine sodium-10.0
